C16orf54
Homo sapiens, CM4AI KOLF21J CRISPRi Gene Perturbation Atlas, Harmonizome

Up-regulated genes (242):
ABCC6, ABCD2, ACP6, ADAM2, ADAM29, ADGRD1, ADGRE1, ALLC, ALOX15, ALPG, ANGPTL6, ANKRD2, ANKRD34A, ANP32D, APOBEC3H, ARHGAP15, ARHGDIB, ARL14EPL, ARL4A, ATP13A4, ATXN3, AWAT2, BLNK, BLTP2, BPIFB1,
BRDT, C10orf90, C1orf141, C1orf146, C6orf163, C6orf58, CA1, CAPN14, CARD10, CCDC154, CCDC88C, CCN3, CD226, CD53, CDHR5, CDK17, CDKN2A, CELA2A, CER1, CFAP157, CFAP276, CFB, CGB7, CHAD, CHIA,
CHRD, CHRNB4, CLEC2A, CLEC3A, CLEC5A, CNGB1, CNOT6L, CNTFR, CPLX3, CPN1, CPSF4L, CTSS, CYP2C9, CYP4A22, DAZAP2, DDIT4, DEFB136, DHH, DISP3, DMRTC1B, DMRTC2, DNAJC12, DNAJC5G, DNMT3L, DSG1,
DYDC1, DYNAP, EBP, EFCAB3, EPHA5, ESAM, FCMR, FCN3, FGD3, FGD5, FGF16, FGFBP2, FGL2, FLRT3, FLT3LG, FOLR3, FZD1, GARIN1A, GCOM1, GID4, GJB4, GLYAT, GPR75, GPR85, GPR87,
GRIN1, GRM2, GSDMC, HAUS8, HEBP1, HEPHL1, HIRIP3, HMX3, HPX, HS6ST2, HSCB, HSD17B3, HTN3, HTR2C, HTR4, IFIT2, IFITM5, IL2RB, IL5RA, IMPG2, INHBC, IRAG2, IRF9, IRX1, KCNE4,
KCNN2, KLHL31, KLK2, KRT78, LENG1, LEP, LGI1, LMTK2, LOC122526780, LRRTM2, LTK, LY6S, LYRM1, MAP6, MBL2, MINDY4B, MLN, MOCS2, MRE11, MYBPHL, NEMP1, NFE2L1, NHLRC4, NIPAL4, NKX3-1,
NLRP10, NMUR1, NR1I2, NRSN1, NTNG2, NUDT21, NUPR1, NUTM2F, NYAP2, ONECUT1, OR10AG1, OR13G1, OR56A4, OVOL3, PAPPA2, PCDHA3, PCDHB10, PCMT1, PDIA4, PDILT, PDZRN4, PHAX, PHF7, PHOX2A, PJA1,
PLCH2, POU3F3, PPP1R14C, PTGS2, RABAC1, RNF17, ROM1, RPP38, RSBN1L, SCRG1, SHOX2, SKOR1, SLC2A2, SLC37A2, SLC38A6, SLC39A4, SLC9C2, SLX1A, SMC3, SPAAR, SPAG6, SPHKAP, SPMAP2L, SPNS3, SRMS,
STIM2, STRC, SYTL4, TAFA3, TAL2, TFAP2B, THTPA, TICAM2, TINCR, TLE7, TMEM266, TMIGD1, TMOD4, TMPRSS11A, TMPRSS2, TMPRSS5, TNFSF12, TNFSF18, TPPP2, TRIM29, TSHZ1, TUBB8, TXNDC2, UBA7, UBE2L6,
UBL7, UPP1, USP1, VPS37C, VSTM1, WFDC10A, WWOX, XCL1, YARS1, YIPF7, ZBTB47, ZC3H12D, ZEB2, ZNF235, ZNF467, ZNF611, ZNF736
